Clomiphene-250 mg/kg in CMC-Rat-Liver-5d
Rattus norvegicus, Enrichr library DrugMatrix

Set type: genes differentially expressed in rat or human cells and tissues after a compound
Resource: https://ntp.niehs.nih.gov/drugmatrix/

Up-regulated or higher (300):
Abca8a, Abhd14b, Acaa1b, Acsl4, Acss2, Adamts1, Adh1c, Aif1, Akr1a1, Alad, Alcam, Anapc2, Apcs, Apoa2, Arhgap21, Arhgap8, Asgr2, Tat, Atf3, Atp1b1, Atp5mc2, Azgp1, Baat, Bola1, Bri3,
Bsg, Btg2, C1qa, C1qb, C1qc, C3, C4bpa, C5l1, C9, Ca5a, Cavin3, Cd14, Cd302, Cd74, Ceacam1, CES5, Cfi, Chac1, Chst10, Churc1, Cidea, Cideb, Cisd1, Cisd3, Clic2,
Clpp, Clu, Cmbl, Comt, Copb2, Cops4, Copz1, Cp, Cpb2, Cpn1, Creg1, Cstb, Ctsl, Ctss, Cttn, Cxcl1, Cxcl9, Cyb5a, Cyp2c6, Cyp2e1, Cyp3a18, Cyp3a23-3a1, Cyp7a1, Decr1, Degs1,
Dhrs1, Dlc1, Dnajc15, Dnajc3, Uox, Dpp4, Dram2, Ebp, Egfr, Eif2s1, Eif3g, Eif3h, Eif4a1, Eif5, Enc1, Ephx1, Ephx2, Erlin1, F5, Fcgrt, Fcna, Fdft1, Fgb, Fh, Fkbp11,
Fmc1, Fmo5, Fos, Ftcd, Fuca1, Furin, Gc, Gchfr, Gda, Glyatl2, Gngt2, Gnmt, Grhpr, Gsta3, Gtf2b, Guk1, Haao, Hacl1, Hexa, Hnrnpk, Hp, Hpn, Hprt1, Hrg, Hsd17b2,
Hspa8, Hspb8, Iah1, Ier2, Igfbp2, Ilk, Inmt, Irak1, Irf7, Isyna1, Itih4, Jade1, Jagn1, Jtb, Jun, Klc4, Klf6, Klkb1, Kmt2b, Lamp1, Lamtor1, Lgals3bp, LOC679725, LOC682217, Lsr,
Macrod1, Mat1a, Mecr, Mgst1, Mrpl14, Mrps24, Msmo1, Mvd, Mvk, Naxe, Ncln, Ndufb8, Nedd8, Net1, Nipsnap1, Nit1, Nit2, Npc2, Nr0b2, Nrbp2, Nsa2, Nsdhl, Ntmt1, Nudt4, Oas1k,
Orm1, Ostf1, Pbld1, Pccb, Phb2, Pitpnb, Pkdcc, Pkp2, Plaat3, Plcg1, Plpp2, Plpp3, Pmpca, Pnpt1, Pon1, Prdx4, Prelid1, Prlr, Prodh1, Prodh2, Psma5, Psmb10, Psmb3, Psmb7, Psmc2,
Psmc4, Psme1, Psme2, Psme4, Rab11a, Rab17, Rab29, Rbis, Rbp1, Reep6, Rexo2, Rfwd3, RGD1561181, RGD1565157, Rnf139, Rpl10, Rpl12, Rpl23, Rpl32, Rpl39, Rps10, Rps15, Rps17, Rps3a, Rps6,
Rpsa, S100g, Sar1b, Sc5d, Sdc2, Sds, Selenbp1, Selenof, Serpina10, Serpina11, Serpina3m, Serpina3n, Serpina7, Serpind1, Serping1, Sert1, Slc22a18, Slc25a25, Slc38a3, Slc38a4, Slco2b1, Smad5, Sptbn1, Stap2, Stard10,
Stat2, Stat3, Stau1, Stbd1, Sub1, Sult1e1, Sult2a1, Dst, Tbca, Tfrc, Tgm2, Timm10, Tmed10, Tmed7, Tmem14c, Tmem176a, Tmem205, Tmem223, Tmem256, Tmem41a, Tmem97, Tmpo, Tmt1a, Tnfsf12, Tprg1l,
Tpsb2, Trappc2l, Trappc6a, Triobp, Tsku, Tst, Ttn, Txn1, Tyrobp, Ube2l6, Ube2r2, Ubl4a, UGT1A6, Ugt2b15, Urah, Use1, Usp18, Usp3, Usp5, Uxt, Vps25, Wbp1l, Xylb, Yrdc, Zfp36l1

Down-regulated or lower (300):
Abcb11, Abhd2, Acadl, Acadm, Acadvl, Acat1, Acly, Acox1, Acsl1, Acsl3, Adi1, Adora3, Adss2, Adtrp, Auh, Aifm1, Ak2, Akr7a3, Alas2, Alb, Aldh3a2, Aldh6a1, Amfr, Ang, Anp32e,
Apoa1, Apoa5, Apoc1, Apoe, Arhgef19, Asgr1, Atp5f1a, Atp5f1c, Atp5mc1, Atp5mc3, Atp5mf, Atp5pb, Atp5po, Avpr1a, Banf1, Bckdhb, Bkgd, Bzw1, C4bpb, Ca3, Cand1, Canx, Carhsp1, Ccdc167, Ccdc47,
Ccdc80, Cdc42, Cdc50a, Cdh17, Cdo1, Cela1, Ces1c, Cfl1, Clpx, Clta, Cmpk1, Col18a1, Cops2, Cops6, Cops9, Cox5a, Cpt1a, Creld2, Crem, Crot, Csad, Csrp1, Ctsc, Cxcl12, Cyp1a2,
Cyp2c11, Cyp2c22, Cyp2f4, Cyp4f6, Ddc, Ddx50, Dexi, Dhtkd1, Dio1, Dnajc9, Dpys, Dstn, Dynlt3, Eef1b2, Ehhadh, Ei24, Enpep, Enpp3, Esd, Etfb, Ethe1, F10, Fabp1, Fabp7, Fads1,
Fads2, Fam162a, Fasn, Fbp1, Fbxo9, Fetub, Fth1, G0s2, G3bp2, Gars1, Gbe1, Gck, Gckr, Gdi2, Gjb1, Gk, Glod5, Gls2, Glul, Gpat4, Gsap, Gsta2, Gucy1b2, Gys2, H1f0,
Hadh, Hadhb, Hao2, Herpud1, Hmga2, Hnrnpa1, Hnrnpm, Hoga1, Hsbp1, Hsd17b6, HSD3B, Hspa5, Hspe1, Ibsp, Immt, Inhbe, Inpp5d, Insig2, Ip6k1, Isca2, Ivd, Ivns1abp, Jchain, Khk, Pnp,
Kynu, Laptm4b, Larp4b, Lcat, Ldha, Ldhal1, Lipc, LOC120101643, LOC685548, Lypla1, Macroh2a1, Map2k5, Marchf6, Mbl1, Mdh2, Memo1, Mgat4b, Mif, Mpc1, Mrfap1, Mrpl10, Mrpl15, Mrpl16, Mrpl27, Mrps23,
Mrps35, Mrps5, Mtarc1, Mterf4, Ndufa3, Ndufb10, Ndufb11, Ndufb5, Ndufb7, Ndufs2, Nfib, Nlgn2, Nme2, Nnt, Npm1, Nptxr, Nr1h3, Nrep, Nt5e, Nupr1, Oaf, Os9, Osgin1, P4hb, Pabir1,
Pacc1, Pah, Parp16, Pcbp1, Pck1, Pdia3, Pdia4, Pecr, Pemt, Perp, Pet100, Pgk1, Pgrmc1, Pigr, Pklr, Plg, Pc, Pon2, Popdc2, Ppa1, Ppp1r3c, Prdx1, Prph, Psma6, Psmb4,
Pts, Pttg1ip, Pxmp2, Pyroxd2, Rab5if, Ran, Rarres2, Rcbtb2, Rcl1, Rdh16, Retsat, RGD1565889, Rida, Rnase4, Rnls, Rpl6, Rps11, Rps19, Rps20, Rps8, Sdf2l1, Sdhd, Sec11c, Selenop, Serp1,
Serpina3c, Shmt2, Slc16a1, Slc19a2, Slc22a7, Slc25a10, Slc27a2, Slc38a2, Slc39a8, Slc46a1, Slc66a2, Slc6a13, Smim14, Snx3, Sod1, Sorbs1, Sparc, Srd5a1, Stac3, Stmn1, Sts, Suclg1, Sult1a1, SULT1C1, Syvn1,
Tacr1, Tagln2, Tcp1, Timm23, Tm4sf4, Tmed2, Tmed9, Tmem135, Tmem150a, Tmem218, Tpt1, Tsc22d1, Tspan12, Tspan31, Tubb5, Ubl3, Ugp2, Upb1, Uqcrc2, Uqcrh, Vps51, Vtn, Wfdc2, Yipf1, Zfp354a
